Organism: Homo sapiens
Source: CM4AI KOLF21J CRISPRi Gene Perturbation Atlas, Harmonizome

Up-regulated genes (330):
GPR75, TEX19, ENTPD4, TMEM237, ASB12, DAB1, MARCHF10, ODAD1, CD226, JHY, ZNF205, TBC1D21, KLK7, ANPEP, SLC6A11, HTR1E, SLC46A2, ARL5C, IGFL3, CSTL1, PRB2, ARL10, NHLRC4, CERS4, GPR20,
MEGF9, LRATD2, PRR15L, MBD3L3, CIST1, NPB, GPRC5B, PXDC1, SLC25A26, ZNF324B, PLA2G4B, WDR48, SLC25A25, RIMBP2, EPHB3, ANKRD35, LRATD1, ARAP3, PODNL1, UTS2R, CBR1, NCF1, ZAR1, SIRPG, NT5DC4,
CABS1, CHRNA1, TACSTD2, IRAG2, GLRA1, CHIT1, LRRC43, SERTAD4, ZNF436, CYP26B1, CASP4, BRINP1, ZMYM6, PRSS21, PLGLB2, NUDT10, RAMACL, PAX9, BRDT, RAD17, LCMT2, CFI, LRRC66, MYZAP, CACNB2,
DAW1, HBA1, ZNF556, CPA3, PYDC1, GJA9, TEKT5, CPZ, HAPSTR2, ACSBG2, WNK4, MMP23B, CCKBR, OSTN, SPATA4, TMEM132D, TRIB3, GSTT2B, CH25H, IL22RA1, CEACAM8, NPNT, FGG, PCDHGB5, CRYBB3,
CISH, CCER2, RERGL, RASSF6, CRIP1, MPP4, PTK6, PDE7B, POLR2A, UNC93B1, OR2AG1, ITGB2, GBP6, SPMIP10, VCPIP1, MEIS1, WNT9B, GHRHR, MYOM2, FBXO48, RNF151, CMPK2, ARK2C, RNF39, LEPROT,
SYCE3, TBC1D16, PSCA, EXTL3, CD300A, LITAFD, SIX2, CA5A, AKR7A3, CDK7, PATE4, AGBL4, STRC, TTC27, CATSPER3, NFE2, ASIC1, RTL5, FGF9, CTSF, SPMIP9, NME5, ADGRD2, PNPLA1, NPFF,
CYP2E1, GAGE10, SH3RF1, POLR1B, ATP5MGL, CT55, MCM9, C17orf113, EGR2, TSGA13, DLX3, THAP11, CAPN14, COL25A1, ACE2, OCSTAMP, DGCR6, OR10AG1, NOTCH2NLB, ELOVL6, MEX3A, SH3BGRL, OLFM2, ZNF227, PCGF1,
GLIPR1L2, ZFP92, DPRX, ANKRD30A, TNFSF18, CAMK2A, OSBPL9, CRYBA4, NAV3, LY96, SIM1, PFKFB1, CIMAP3, LONRF3, DNAH8, PEAK3, GNG5B, CASP10, BMAL2, DNAAF4, STAB1, ASNSD1, CREB3L3, PDILT, HKDC1,
SLITRK1, PRB4, CASZ1, CHRM4, MFAP4, WDR54, PAOX, IER5L, MPC2, BRME1, ACTL8, ABTB3, TAF1A, P2RY4, SPX, LTB4R2, TMEM100, PCDHGA4, MUC20, NXPE4, LOC114841035, UNC45B, CD200R1, ABCD3, PATE1,
CHRNG, SHQ1, CDH22, FMO1, ERVV-1, OR52N4, CRACDL, OR14A2, B3GNT6, PLEKHG7, TJP2, NOTCH2NLR, GPR85, GAL3ST2, SP5, SETD9, C6orf118, DGKA, SVEP1, LMX1B, EFCAB9, LCN15, C1GALT1C1L, IAPP, SOX12,
CDKL3, C19orf38, ZMYM2, SBSN, ICAM4, OR8A1, TGOLN2, MUC6, BEST2, H2BC1, GPRC5D, TICAM1, LRG1, UCP3, CLC, ARSH, APC, RAD51AP2, EOMES, CIDEA, GRIN2D, CNTN6, RHNO1, NFRKB, RHBG,
RRS1, GNL3L, OR9Q1, AGL, SPINT4, PGS1, DCST1, NUAK1, MUC1, RORC, GTSF1, IL19, TREX2, DENND1B, NUDT18, SELL, BIRC3, AWAT1, TSEN34, SIAE, ATP6V0D2, ADCY3, VEGFD, TENT5D, IQUB,
SF3B6, AMDHD1, MYH11, ASCL3, TUSC3, F2, MYO1G, TMEM215, FBXO40, WFDC13, KISS1R, ABCA4, GDPGP1, VAMP7, RBM4B, STOX2, GOLGA8J, TMEM176A, KLF1, CFAP74, HIGD2B, SFTA2, FPR2, SLC2A2, SLC35F4,
INHBB, PRDM7, LRRC4B, BCAR1, FNDC8

Silenced gene: PMEL
